Bisoprolol (hemifumarate)_RKO
Homo sapiens, Harmonizome dataset Tahoe Therapeutics Tahoe 100M Perturbation Atlas

Bisoprolol (hemifumarate) perturbation in RKO cell line (Tahoe Therapeutics)

Set type: drug perturbation
Association: gene-drug perturbation associations by differential expression of gene following drug perturbation
Measurement: gene expression by RNA-seq

Increased expression (100):
- ARHGAP22 (Rho GTPase activating protein 22)
- SMURF2 (SMAD specific E3 ubiquitin protein ligase 2)
- ZNF438 (zinc finger protein 438)
- SEMA3A (semaphorin 3A)
- FRMD4A (FERM domain containing 4A)
- SERPINE1 (serpin family E member 1)
- STC1 (stanniocalcin 1)
- FRMD6 (FERM domain containing 6)
- C2CD2 (C2 calcium dependent domain containing 2)
- DLC1 (DLC1 Rho GTPase activating protein)
- ZEB1 (zinc finger E-box binding homeobox 1)
- HSPA5 (heat shock protein family A (Hsp70) member 5)
- EEF1A1 (eukaryotic translation elongation factor 1 alpha 1)
- FLNB (filamin B)
- AHNAK (AHNAK nucleoprotein)
- NAV2 (neuron navigator 2)
- PHC2 (polyhomeotic homolog 2)
- STAT1 (signal transducer and activator of transcription 1)
- LAMB3 (laminin subunit beta 3)
- EIF4G3 (eukaryotic translation initiation factor 4 gamma 3)
- EFNB2 (ephrin B2)
- AGO2 (argonaute RISC catalytic component 2)
- EXT1 (exostosin glycosyltransferase 1)
- SMYD3 (SET and MYND domain containing 3)
- ASAP1 (ArfGAP with SH3 domain, ankyrin repeat and PH domain 1)
- HSPA8 (heat shock protein family A (Hsp70) member 8)
- TTR (transthyretin)
- SLC38A2 (solute carrier family 38 member 2)
- IFI16 (interferon gamma inducible protein 16)
- SP100 (SP100 nuclear body protein)
- MTAP (methylthioadenosine phosphorylase)
- SIPA1L1 (signal induced proliferation associated 1 like 1)
- TFPI (tissue factor pathway inhibitor)
- PARP14 (poly(ADP-ribose) polymerase family member 14)
- IMMP2L (inner mitochondrial membrane peptidase subunit 2)
- IQCJ-SCHIP1 (IQCJ-SCHIP1 readthrough)
- ALCAM (activated leukocyte cell adhesion molecule)
- NABP1 (nucleic acid binding protein 1)
- PRRC2B (proline rich coiled-coil 2B)
- CORO1C (coronin 1C)
- PRKDC (protein kinase, DNA-activated, catalytic subunit)
- SUPT3H (SPT3 homolog, SAGA and STAGA complex component)
- ABL2 (ABL proto-oncogene 2, non-receptor tyrosine kinase)
- FLNA (filamin A)
- RPL4 (ribosomal protein L4)
- ABL1 (ABL proto-oncogene 1, non-receptor tyrosine kinase)
- BNC2 (basonuclin zinc finger protein 2)
- PGK1 (phosphoglycerate kinase 1)
- ACSL4 (acyl-CoA synthetase long chain family member 4)
- LOC112694756 (uncharaterized LOC112694756)
- ANTXR2 (ANTXR cell adhesion molecule 2)
- GFPT2 (glutamine--fructose-6-phosphate transaminase 2)
- MACF1 (microtubule actin crosslinking factor 1)
- ADAR (adenosine deaminase RNA specific)
- SPIDR (scaffold protein involved in DNA repair)
- ACTN1 (actinin alpha 1)
- RIGI (RNA sensor RIG-I)
- BZW1 (basic leucine zipper and W2 domains 1)
- TEX10 (testis expressed 10)
- FHL2 (four and a half LIM domains 2)
- PARP4 (poly(ADP-ribose) polymerase family member 4)
- DDX3X (DEAD-box helicase 3 X-linked)
- TASOR2 (transcription activation suppressor family member 2)
- CUX1 (cut like homeobox 1)
- CMSS1 (cms1 ribosomal small subunit homolog)
- CCND2 (cyclin D2)
- TRIM44 (TRIM family member 44)
- ZBTB20 (zinc finger and BTB domain containing 20)
- ADTRP (androgen dependent TFPI regulating protein)
- ELL2 (elongation factor for RNA polymerase II 2)
- CAMKMT (calmodulin-lysine N-methyltransferase)
- RGS4 (regulator of G protein signaling 4)
- CLTC (clathrin heavy chain)
- NAV3 (neuron navigator 3)
- PITPNC1 (phosphatidylinositol transfer protein cytoplasmic 1)
- LARP1 (La ribonucleoprotein 1, translational regulator)
- LARP4B (La ribonucleoprotein 4B)
- UGGT2 (UDP-glucose glycoprotein glucosyltransferase 2)
- CAST (calpastatin)
- MAST4 (microtubule associated serine/threonine kinase family member 4)
- EEF2 (eukaryotic translation elongation factor 2)
- ERCC6L2 (ERCC excision repair 6 like 2)
- STK4 (serine/threonine kinase 4)
- SPTAN1 (spectrin alpha, non-erythrocytic 1)
- CYFIP1 (cytoplasmic FMR1 interacting protein 1)
- ANKRD17 (ankyrin repeat domain 17)
- CDK12 (cyclin dependent kinase 12)
- SGMS2 (sphingomyelin synthase 2)
- CAPN2 (calpain 2)
- ACACA (acetyl-CoA carboxylase alpha)
- COL27A1 (collagen type XXVII alpha 1 chain)
- STAU1 (staufen double-stranded RNA binding protein 1)
- WDR1 (WD repeat domain 1)
- CUL1 (cullin 1)
- KANK1 (KN motif and ankyrin repeat domains 1)
- FHIT (fragile histidine triad diadenosine triphosphatase)
- PTPN1 (protein tyrosine phosphatase non-receptor type 1)
- SAMD12 (sterile alpha motif domain containing 12)
- CD274 (CD274 molecule)
- SAMD4A (sterile alpha motif domain containing 4A)

Decreased expression (100):
- MT2A (metallothionein 2A)
- RPS6 (ribosomal protein S6)
- RPL37A (ribosomal protein L37a)
- GAPDH (glyceraldehyde-3-phosphate dehydrogenase)
- RPS19 (ribosomal protein S19)
- RPS8 (ribosomal protein S8)
- RPL23 (ribosomal protein L23)
- RPS3 (ribosomal protein S3)
- RPLP1 (ribosomal protein lateral stalk subunit P1)
- PABPC1 (poly(A) binding protein cytoplasmic 1)
- HMGA1 (high mobility group AT-hook 1)
- RPS12 (ribosomal protein S12)
- RPL9 (ribosomal protein L9)
- NDRG1 (N-myc downstream regulated 1)
- ZNF292 (zinc finger protein 292)
- TMSB10 (thymosin beta 10)
- ENO2 (enolase 2)
- RPL7 (ribosomal protein L7)
- RPL19 (ribosomal protein L19)
- RPL30 (ribosomal protein L30)
- RPL12 (ribosomal protein L12)
- PTMA (prothymosin alpha)
- KTN1 (kinectin 1)
- RPL13A (ribosomal protein L13a)
- RPL11 (ribosomal protein L11)
- FTL (ferritin light chain)
- RPL36 (ribosomal protein L36)
- GOLGA4 (golgin A4)
- KMT2E (lysine methyltransferase 2E (inactive))
- EIF1 (eukaryotic translation initiation factor 1)
- RB1CC1 (RB1 inducible coiled-coil 1)
- ITGB1 (integrin subunit beta 1)
- HSP90B1 (heat shock protein 90 beta family member 1)
- RPL34 (ribosomal protein L34)
- RPL26 (ribosomal protein L26)
- P4HB (prolyl 4-hydroxylase subunit beta)
- TMBIM6 (transmembrane BAX inhibitor motif containing 6)
- RPS17 (ribosomal protein S17)
- CCNL1 (cyclin L1)
- RPS27 (ribosomal protein S27)
- RPS2 (ribosomal protein S2)
- RPL35A (ribosomal protein L35a)
- ROCK1 (Rho associated coiled-coil containing protein kinase 1)
- RPL35 (ribosomal protein L35)
- RPL5 (ribosomal protein L5)
- KMT2C (lysine methyltransferase 2C)
- B2M (beta-2-microglobulin)
- RPL17-C18orf32 (RPL17-C18orf32 readthrough)
- POTEF (POTE ankyrin domain family member F)
- ADAM9 (ADAM metallopeptidase domain 9)
- SREK1 (splicing regulatory glutamic acid and lysine rich protein 1)
- TSC22D2 (TSC22 domain family member 2)
- FOSL1 (FOS like 1, AP-1 transcription factor subunit)
- HSP90AB1 (heat shock protein 90 alpha family class B member 1)
- KDM2A (lysine demethylase 2A)
- POLR2A (RNA polymerase II subunit A)
- MTDH (metadherin)
- S100A2 (S100 calcium binding protein A2)
- LDHB (lactate dehydrogenase B)
- UQCRB (ubiquinol-cytochrome c reductase binding protein)
- GARS1 (glycyl-tRNA synthetase 1)
- NUP58 (nucleoporin 58)
- BAZ2A (bromodomain adjacent to zinc finger domain 2A)
- PRRC2C (proline rich coiled-coil 2C)
- RBM25 (RNA binding motif protein 25)
- SEC31A (SEC31 homolog A, COPII component)
- RSF1 (remodeling and spacing factor 1)
- RBPJ (recombination signal binding protein for immunoglobulin kappa J region)
- WDFY2 (WD repeat and FYVE domain containing 2)
- GBE1 (1,4-alpha-glucan branching enzyme 1)
- SEC62 (SEC62 preprotein translocation factor)
- ERO1A (endoplasmic reticulum oxidoreductase 1 alpha)
- RYBP (RING1 and YY1 binding protein)
- NF1 (neurofibromin 1)
- ACBD3 (acyl-CoA binding domain containing 3)
- BRD2 (bromodomain containing 2)
- JMJD1C (jumonji domain containing 1C)
- RBM39 (RNA binding motif protein 39)
- UBA6 (ubiquitin like modifier activating enzyme 6)
- SCAF11 (SR-related CTD associated factor 11)
- TCERG1 (transcription elongation regulator 1)
- RLF (RLF zinc finger)
- SEPTIN7 (septin 7)
- RPL18 (ribosomal protein L18)
- ARID4B (AT-rich interaction domain 4B)
- TPD52 (tumor protein D52)
- ACTG1 (actin gamma 1)
- SESN2 (sestrin 2)
- EGR1 (early growth response 1)
- TNFRSF10B (TNF receptor superfamily member 10b)
- RPL37 (ribosomal protein L37)
- AKAP9 (A-kinase anchoring protein 9)
- RPS29 (ribosomal protein S29)
- SRSF11 (serine and arginine rich splicing factor 11)
- TOP2A (DNA topoisomerase II alpha)
- PDIA3 (protein disulfide isomerase family A member 3)
- BHLHE40 (basic helix-loop-helix family member e40)
- RPS10 (ribosomal protein S10)
- NKTR (natural killer cell triggering receptor)
- WSB1 (WD repeat and SOCS box containing 1)
